Organism: Mus musculus
Source: Enrichr library SysMyo Muscle Gene Sets
Set type: genes differentially expressed in disease samples or models against controls
Resource: http://sys-myo.rhcloud.com/

Up-regulated or higher (81):
Acot9 Agtrap Ahnak Akr1b8 Arap3 Bak1 Brk1 Ccl7 Cdk4 Cdkn1a Chrng Ckmt1 Clcn5 Clcn7 Crhr2 Cyba Dlgap5 Eln Fermt3 Galk1 Gltp GM15887AC159637.1 Gnai2 Gpc4 Grcc10
Ift27 Lilrb4b Lmna Lysmd1 Lyz2 Manf Mcm3 Mcrip1 Mgp Mki67 Mt2 Mtch1 Myadm Myh1 Myh9 Myl4 Nabp1 Nfkb2 Nisch Ostc Padi4 Pip4k2a Pld3 Plekho1 Prdx2
Pstpip1 Ptms Pum3 Reep5 Rhoc Rps12 Rps12-ps3 Rps26 Rps26-ps1 Rrm2 S100a13 S100a4 S100a6 Sat1 Septin11 Spp1 Slc35b2 Soat1 Stat3 Tent5a Tmed1 Tmem97 Tmsb10 Tmsb10b Tsc22d1
Tuba1a Tubb2a Txn1 Tyrobp Uck2 Zfp37

Gene list: MGS129 Murine hindlimb mdx and mdx x utrophin v ctl PMID 12206806
Study: PMID:12206806
